Organism: Homo sapiens
Source: Enrichr library LINCS L1000 Chem Pert
Set type: genes differentially expressed after treatment with a drug or compound
Resource: https://clue.io/

Up-regulated or higher (17):
AKT1 AOX1 ARHGAP28 CACYBP CBFA2T2 CDC25B CDKN2D CEP104 CEP72 CHRDL1 GNB5 MSH6 NAXD NOTCH1 PPFIBP2 PPIA ST8SIA3

Down-regulated or lower (6):
WASHC3 DSP NOP14-AS1 ELK4 CYLD C6orf62

Set: CPC004 VCAP 24H-triflupromazine hydrochloride-10.0
